Organism: Homo sapiens
Source: BioGRID ORCS
Library: Avana (CRISPRn, knockout, Cas9)
Format: Pool, negative selection
Genes scored: 17670
Analysis: CERES
Hit criterion: Score.2 (FDR) < 0.05
Study: Meyers RM (2017), PMID 29083409

Hits (1634):
TXNL4A, TBC1D3C, BUB3, PSMA3, RAN, EEF2, PSMB3, HAUS1, ANKLE2, SNRPD1, MMS22L, KPNB1, RPL12, POLR2L, FARSB, EIF2S1, RPL23, PSMD7, UTP4, CCT3, RUVBL2, RUVBL1, SNRPF, YRDC, NIP7,
MYC, POLR3A, SS18L2, RPS20, POLR2A, TCP1, SARS1, POLR2I, SNRPD2, RPS11, PAFAH1B1, WDR82, PRPF19, NARS1, DPAGT1, CDK1, CHAF1B, YARS1, KIF11, PSMD14, ATP6V1F, PHF5A, DYNLRB1, ATP6V1B2, SMU1,
DNAJC17, WDR43, PSMA6, VCP, POLR1C, SRSF2, SF3B5, RNGTT, LYRM4, POLR2E, DONSON, DHX37, ATP6V0C, RACK1, PCNA, NDC80, RRM2, NACA, NEDD1, PSMB6, DBR1, SOD1, WEE1, FAU, XAB2,
ESPL1, CDC45, KARS1, GINS2, XPO1, TUBB, RPL37, SNRNP200, POLR3B, CHMP6, SPC24, NCBP2, CTCF, EIF3G, POLR2J, MASTL, KIF18A, ERH, SNAPC1, LSM2, MTBP, POLR2B, SF3A1, ETF1, RRM1,
EIF3A, AIRIM, RPS29, POLR2D, CHMP2A, MED30, TUBGCP2, RPL11, SEPHS2, DUT, CDC16, CDC123, MAK16, VPS25, RPP21, LRR1, RPL27, CPSF1, PLK1, MDN1, TBC1D3H, XRCC6, SRBD1, UTP15, NUDT21,
SRSF7, ATP6V1A, BUD31, CLTC, DDX49, DTL, CCT4, DDB1, PSMA5, PELP1, PRPF8, CENPW, RPL18, WDR18, LUC7L3, AARS1, RCC1, RPL9, PUF60, POLE2, PSMD4, SNW1, PSMG4, PSMB4, RBM8A,
RPS13, HSPA9, POLR3K, MED11, SF3B3, GUK1, ZMAT2, PPWD1, SDE2, INTS11, NUP93, CLNS1A, SFPQ, SLU7, CNOT3, CDCA8, RPS6, POLR3H, ANAPC11, OSGEP, MAD2L2, CRKL, PPP1R12A, RFC2, SF3A2,
PRIM1, EIF3CL, TIMELESS, TSR1, PSMA1, RRP12, SRSF3, ATP1A1, CDC23, COPB1, TARS1, MARS1, DHX8, RSL24D1, CDC27, DTYMK, SF1, LONP1, SF3B4, RPS8, RBM22, RPL7, PDRG1, ALDOA, PSMA7,
RPS3, TRRAP, CDC5L, PWP2, UBL5, SBDS, SNRPB, CWC22, SAE1, RPL10A, UBTF, POP5, WARS1, BRF2, ACTL6A, NCAPG, GEMIN5, SEC13, LTO1, RPL24, RPS16, PRELID1, ZNHIT2, NOP58, CKAP5,
RBM25, RACGAP1, EIF3E, TOP2A, RPL19, INTS9, TIMM10, COPS6, PDCD2, HNRNPK, RPAP1, RAE1, ATP2A2, ZPR1, COPA, PRPF31, ECD, RPS9, POLR2C, PAK1IP1, UBE2N, PMPCA, RPS25, MED8, SNRPE,
DDX55, SBNO1, NEDD8, RPL4, POLR1A, PDCD11, ISY1, DHX33, RPL8, PSMC6, RPS28, BUB1B, GSPT1, PCBP2, NOL10, NUF2, YJU2, POLD3, SNRPA1, SUPT6H, RABGGTB, COPB2, ARL2, DDX54, ZBTB11,
H3C15, PRPF38B, RPA1, SRP54, CIAO3, HDAC3, POLE, ADSL, EIF1AD, RPLP0, LSM8, GPN1, NMD3, PFDN2, RPS15A, SPOUT1, NUP85, TRMT112, CDK7, MCM7, TPX2, MCM2, SPC25, YJU2B, HEATR1,
CRNKL1, GINS1, TBCB, PRMT5, EIF5, DDX56, CENPN, ATP6V1G1, EXOSC4, RPL14, FBL, CLP1, PSMA2, ORC6, UBE2M, MCM5, DAD1, DHDDS, EIF4A1, IMP4, CFAP298, RPS24, SLC39A7, SMC2, CAPZB,
NUP133, CDC40, URB1, RPP40, CSNK2B, SUPT5H, UTP20, BYSL, INTS3, NELFB, DPH3, SCAP, NUS1, SNRNP27, HAUS5, MTOR, TONSL, NUP43, NIFK, RPS12, PSMD6, SAP30BP, CENPT, ACTR2, TRNT1,
WDR7, LSM7, TINF2, PSMC3, PSMD3, KANSL3, METTL16, MVK, ELL, U2AF1, COPS5, NOP56, AFG2B, NOB1, BIRC5, ALG11, BOP1, EIF4A3, VARS1, NAA50, CHEK1, NSF, RFC3, INCENP, RNMT,
CCT2, PKMYT1, TMED7, WNK1, ELP5, RPAIN, TRIAP1, MRTO4, NOC3L, BUD23, JAZF1, SF3B2, DDX23, CPSF4, QARS1, FOXD4, RPL3, RPL17, ELOB, ECT2, WDR74, PABPN1, MIS18BP1, TRAPPC8, RPS17,
CACTIN, HYOU1, EIF3I, RPS19, PSMC5, INTS1, MSTO1, TAF6, RPL18A, GTF2A2, RPE, RPL5, EIF3D, CHD4, PSMD13, NRBP1, SNRNP25, RPL7A, WDR5, AURKB, TUT1, GPN3, PRPF38A, EIF3M, CARS1,
WDR12, RMP64, RPL36, GGPS1, SMG1, PMF1, SYMPK, ALG14, SF3B1, NOL6, RBM17, RPS3A, CDC20, IK, MIS18A, HAUS6, CDK9, RPL32, TTC27, WDHD1, PSMB5, TRAPPC1, GRPEL1, FNTB, PPP2CA,
MTREX, ARIH1, ST20-MTHFS, ATP6V0B, EIF4B, NOL9, WBP11, PAM16, USP36, SEH1L, GPS1, DDX10, SNAP23, RABGGTA, WDR75, NOP2, SNAPC3, VPS4A, COPS4, MFAP1, UBA2, CTDP1, RAD51, EIF3H, AQR,
RPLP2, TAF1C, COPS3, U2AF2, CRCP, ANAPC5, SRP14, NAT10, TANGO6, KIF23, ELP6, RPS14, PPA1, EEF1A1, PPP1R2, RNPC3, EIF4E, SF3A3, SMC4, TPR, TRAPPC3, EXOSC6, PGD, RPL26, EIF2B3,
DCTN6, CIAO1, RFT1, PRMT1, RPL31, DCTN5, DYNC1H1, SNRPG, TUBA1C, TXN, CENPK, AP2S1, ANKRD20A2P, CDT1, POLR2K, YPEL5, TOMM40, CCNA2, SNAPC2, THAP1, PFDN6, RSL1D1, GTF2B, CIAO2B, KRAS,
PSMA4, CCND1, BRD4, HSPA5, PRC1, SON, CNIH4, POLR2H, RAD21, EIF3B, NCKAP1, CMTR1, GPN2, NOP9, PSMC1, POLR1E, NCBP1, TOMM22, RPL35, SSU72, INTS5, WDR55, PIK3C3, SNAPC5, SASS6,
PSMC2, ISCU, ANAPC2, CDC7, EMC3, PRPF6, NAA15, BORA, OIP5, FMC1-LUC7L2, DCLRE1B, NOC4L, YARS2, EXOSC8, HSPE1, NFS1, NRDE2, EPRS1, GTF3C6, NLE1, CPSF3, SGO1, GINS3, RPP14, SEPSECS,
NUP98, TUBGCP5, CEP43, ILF2, SEC61A1, RBBP8, TICRR, PPP1R10, INTS7, VHL, DHX15, EFTUD2, DYNC1I2, HIRA, XPO5, CPSF2, BRIX1, MCM4, H2BC11, FCF1, RRN3, ANAPC4, GNL2, PPP1R8, EXOSC2,
RRS1, DDX41, USP5, CIAPIN1, RGPD6, SACM1L, HNRNPC, TNPO3, KATNB1, CHERP, RBM19, TLN1, PSMG2, NXF1, PDAP1, TAMM41, ARMC7, LETM1, NAE1, CHCHD4, CHAF1A, RHOA, CHMP1A, SNU13, RBBP5,
TRPM7, SRP72, RTTN, GMPS, KRR1, CSE1L, PCF11, PMPCB, INTS6, HMGCS1, NUP205, GTF2E1, AURKA, PPP4C, TRAIP, RBM39, NOP10, ILF3, NUP62, THOC7, TRAPPC4, SRP68, NPLOC4, MVD, SLC7A6OS,
CENATAC, IARS1, BMS1, IPO13, MRPS21, PABPC1, POLR1F, NOP16, POLR2G, AHCY, RPL6, UTP3, ALG2, LSM3, PFDN1, FBXO5, SNRNP70, DMAP1, PCBP1, NUP88, GINS4, TARS2, KRI1, PSMD2, RPS27A,
RPN1, MRPL21, OSTC, PRPF4, UPF2, MAT2A, WDR77, RPSA, SMC3, VIRMA, BCAR1, POLR2F, EIF6, EIF2B2, PTK2, RFC5, NAPA, RBM28, NRF1, SRSF1, BANP, KAT8, BAP1, TUBG1, TARDBP,
ELP1, PSMB2, MED26, TFRC, DDX42, HNRNPU, NDOR1, TBCA, UPF1, POLR1B, CEP131, POLR3F, WDR26, MNAT1, SLC7A5, ZNF830, PLK4, ABCE1, RAB10, MRGBP, SNRNP35, SDHD, CDCA5, ZNHIT3, SART1,
PXN, UFD1, KIN, EIF3F, HINFP, INTS4, MARS2, SART3, PPP6C, MCM6, IMP3, RPA3, NSMCE1, YKT6, ABCF1, HJURP, SUPV3L1, EIF2B4, CSTF1, IFITM3, ENO1, COPZ1, RPL27A, RTCB, GEMIN6,
TMA16, RPS2, DHPS, ELAC2, PSMD11, SYF2, NCAPD2, ACTR6, EMC7, SNRPC, MRPL10, LSG1, GCN1, VMA22, UROD, NDE1, DDX27, ZNF816-ZNF321P, KANSL2, EEF1B2, RRP1, CDC42, RBM14, KRTAP4-2, METTL14,
HARS1, PI4KA, CENPA, SHQ1, COPG1, THOC1, TSPYL5, TSG101, PGAM1, ELP3, RAB6A, NSMCE3, MMS19, UBR4, PHB1, CCAR1, DARS1, AQP7, VPS41, MCM3AP, CNOT1, MYO1H, SENP6, AFG3L2, U2SURP,
NUTF2, HSP90B1, AFG2A, PPRC1, MPHOSPH10, ALG1, NVL, TPI1, HSPD1, NOP14, AP2M1, PPAN, KRABD5, PRPF3, CINP, ZFP36L1, XRCC3, RBBP6, RPL37A, MOCS3, PSMD1, ZNF236, TUBGCP4, WDR3, ZCRB1,
DNM2, TOP3A, RPP30, IPO9, USPL1, DDX24, AHCTF1, ANAPC13, MED22, EP400, IPO11, CRIPTO, RPL23A, POLD1, SAP18, GTF3A, RPL13, PHB2, PSTK, FAM86B1, DCTN2, COPS8, TFIP11, DNAAF10, EIF2B1,
OTOP1, SPATA31A6, TERF2, ROMO1, RIOK1, NUP107, RANGAP1, SYS1, PKM, C19orf53, CDC37, URI1, CTNNB1, YEATS4, CDC6, EXOSC5, PRRC2A, RCL1, EWSR1, WDR83, TRAPPC11, CPAMD8, CUL1, EXOSC10, TTI1,
IMPDH2, RRP15, DPPA5, PPARGC1B, EPN3, PTPN23, ATF4, ERCC2, RPS15, GARS1, PWP1, BRF1, SMARCB1, VPS28, ZNF407, NOL7, MED17, TBCC, LTV1, EFR3A, PRELID3B, ZMAT5, SMG5, CMIP, PES1,
SRRM1, TBCD, ACTR8, TICAM2, TNS3, SCFD1, CMPK1, TACC3, CPSF6, IARS2, PPIL4, NUDC, RNF4, RPS23, RNPS1, MAD2L1, PAXBP1, E2F6, AK6, NPIPA1, CHMP5, SIN3A, POP1, GTPBP4, CACNB3,
GAPDH, RAC1, ICE2, METTL3, XRN2, RPL34, PCID2, NUP160, ATP6V1C1, CCNK, EMC1, GFER, TMEM258, RPL17-C18orf32, DSN1, PPP1R7, ZNF676, RPF2, RAD51D, UBE2I, CHORDC1, LINC03124, NHLRC2, NFYB, MED6,
GMPPB, GGTLC2, UBE2D3, RAC3, LSM6, POU5F1B, CDIPT, NAA25, HAUS4, ZNF492, PSMD12, RPS27, GPI, PPME1, SNIP1, CNN2, SMG6, CTU2, ZNF207, NOTCH2NLA, NCAPG2, XRCC2, SSRP1, SNRPD3, POLR3D,
RPS7, PSMG3, TOMM20, EIF5A, RPL15, PELO, SETDB1, RPS5, EEF1G, PPP2R3C, PHAX, GEMIN4, COPS2, ASF1B, MRPS23, CIT, MRPL33, COX15, EBNA1BP2, MYBBP1A, POLR1H, DDX18, NUBP1, XRCC5, SDHC,
ZNF559, MED9, KRTAP5-7, UQCRH, ZNG1B, VPS18, NHP2, ZNF574, EDC4, HAUS3, METTL1, GPX4, LSM4, PLRG1, FAF2, POLR3C, 729574, PTPA, USP8, RABIF, DHX16, DENR, BANF1, NSA2, AARS2,
GRWD1, UBA3, H2BC13, HYPK, ARCN1, ZBTB7A, PFDN5, DDOST, TIMM44, URM1, HLA-C, GBF1, TAF5, AKIRIN2, CCT5, FAM25G, NCAPD3, CRLS1, PLA2G10, LRRC37A3, WDR24, INS, LARS1, INTS8, SURF6,
TCOF1, RBBP4, DPY19L2, ESF1, RPL38, ACTB, KTI12, DDX47, RIOK2, SEM1, MTRNR2L8, TBCE, STRAP, NCAPH2, DBF4, CCDC174, RPA2, SKA3, SUPT16H, MST1, CTNNBL1, TEDC1, KRT10, PEF1, YEATS2,
GOLGA8K, URB2, PRPF40A, SNF8, GTF2H4, ANAPC1, TRAPPC5, PRKRA, PPP1R11, RBMXL1, ARGLU1, STRIP1, PNN, GOLGA6L1, NPAT, SMNDC1, PPP1CB, POTEG, NELFA, HMGCR, REV3L, DDX6, PPP1R15B, AHCYL1, SINHCAF,
DNAJC9, COG3, BRK1, KANSL1, EIF2S2, TIMCC, SRRT, FARSA, ARPC4, KIF14, UBE2L3, SPTLC1, ALDH18A1, CHCHD1, DIS3, ZNF253, SLC16A5, TTC1, RPAP2, EFL1, ITGAV, MED1, SPDYE2, IPO7, ATP6V1E1,
RBM48, BCL2L1, RPLP1, AAMP, CWF19L2, GJA3, TGS1, THOC3, SNAPC4, ILK, ELP2, KLC2, HNRNPM, SKA1, KCMF1, HNRNPL, PGM3, PSME1, SLC3A2, EARS2, NUDT4, TOPBP1, RBM42, GNPNAT1, PHF12,
MCM3, TM7SF2, PGS1, DDX51, KLF7, ZNG1C, RPAP3, ACTR1A, UTP23, ACTR1B, VPS13D, H2AZ1, GEMIN7, DICER1, RIC1, TMSB10, CHTF8, TNNT2, LCE1C, TBC1D3B, TSEN54, PNPT1, ZBTB39, CCDC59, MBTPS1,
ARHGEF7, VPS51, DLG5, HOXA11, TMED2, SLC38A7, NXT1, PYM1, SPRR2G, HNRNPH1, ZC3H8, GFPT1, THOC5, SUGP1, VMA12, NUBP2, NFRKB, CFAP20, SLC25A10, CDK11A, SKP2, OLFML3, SERBP1, CDK2, PRAMEF6,
GET3, KDM2A, DOCK5, TAF2, NOL11, TERF1, MIS12, MAP1LC3B, UBQLN4, LPAR2, POLR3E, ATP5MF, AAAS, ARF4, YAE1, DDX11, PPIL1, PDCD6, STAT5A, MRM2, WTAP, MRPL45, CCNH, H2BC14, NUCB1,
MEPCE, CFLAR, POP7, SEC63, SPCS2, WNT3A, AGAP6, RPS18, GNB1L, UBC, CMKLR1, TBL3, EXOSC7, BRMS1, MRPL27, RPL41, UBA52, TMEM184A, FDXR, MLST8, LIMS1, MKRN1, OR5K2, SUMO2, LTBP3,
E4F1, TOE1, ANKRD11, PREB, OR1E2, MED4, RBAK-RBAKDN, TTC4, NUP214, TPT1, SAP130, METAP1, SPCS3, H2BC4, HGS, GNB1, ZNF687, NUP155, CUL2, METAP2, USP19, GLE1, COPE, KLHL40, DNAJA3,
DDN, RPRD1B, OR4F4, CHMP3, TIMM13, MTPAP, TFDP1, ERVW-1, UTP18, USP17L5, SLC35B1, CCT8, PYROXD1, EIF4G1, FEN1, KIF22, ZBTB17, TKT, MED18, XRN1, DPPA3, HAX1, GALP, NAPG, RAD9A,
ALG1L1P, GPATCH1, PPIL2, STX5, PRAMEF5, PTPRU, HS6ST1, OR2T3, GRHL2, GTF2A1, CEP192, TUBB8, SETD2, NISCH, TUBE1, RADIL, PAF1, HAUS8, MRPL4, CEBPZ, TRMT5, SSBP3, ADNP, ESS2, NBPF3,
NBAS, PMM2, MRPL43, SRFBP1, BUB1, SARS2, ADAT2, SUGT1, SLX9, ATP5F1B, USP10, EXOC3, MRPL49, NUP54, FARS2, COX7C, FBLIM1, CENPC, GAK, NPEPPS, SEC61G, SFSWAP, TAF7, NOLC1, KRTAP10-9,
MAU2, CTAGE9, EEF2KMT, GNL3, ATP2B4, ITGB5, BCLAF1, ZMYND8, DDX21, GGNBP2, SDHAF2, GTF2E2, NDUFAB1, MRPL54, KMT2D, TRIM49C, OTX1, CBLN1, LSP1, TAF8, NCAPH, KLF6, YY1, CCNB1, FERMT1,
THG1L, KIF20A, PPP1CA, NPM1, NOL8, RANBP3, THAP11, RAD51C, CYCS, UFM1, NOS1AP, H2AC12, VPS33A, NSD1, ZNF442, NFYC, ALYREF, SDAD1, FRG2, UTP11, PPIA, TAMALIN, H2AC4, MSL1, CAP1,
AGAP5, ARGFX, TEN1, MYBL2, VMP1, PC, PCED1B, EEFSEC, ZC3H10, LAMTOR2, RNF41, PSMD8, POC1A, UBE2H, GTF2H2C, DR1, KRT79, SETD1A, OR7A17, EXOSC3, UBR5, POLA2, ATR, OR7A10, TEX10,
POLD2, QRSL1, DCTN3, ACTR10, FECH, SPDL1, CENPH, CYP2A13, H2BC3, STIL, TLK2, TBL1XR1, CENPE, FNTA, KCNJ4, STXBP1, LST1, UBE2Z, UBAP1, CFDP1, PSMG1, MEPE, AMD1, EIF4G2, CSTF3,
HNRNPR, CHMP4B, PFN1, CNOT9, RSRC2, CHRND, MAST3, LCMT1, STX18, NOL12, PCNX3, YBX1, RPL7L1, PALM2AKAP2, FAM133B, PSMC4, MCMBP, KMT5A, SPTSSA, C1orf74, EXOC5, NBEAL1, WDR46, RPN2, WLS,
OR4F21, ARRB1, EPOP, ITGA4, ELMO2, SNRNP40, SULT1E1, CA7, TWF1, CSNK2A3, FTSJ3, RTRAF, ZNF317, COG4, TELO2, ATP6V1D, GOLGA6A, AVP, ZNF169, IYD, SARNP, RPL36AL, ZFP69B, MRPL38, FDPS,
OR1D2, RARS2, PEDS1-UBE2V1, PNKP, BRIP1, ZNF24, CYFIP1, SF3B6, ID1, CCDC86, CPNE7, UAP1, ORC3, RPL28, TUBGCP6, LSM11, CDC73, TUBB3, BHLHA15, ZC3H18, ATRIP, RELA, EAF1, RUMY2, STIMATE-MUSTN1,
RHOQ, CDH5, KNTC1, NSL1, DDX20, PAK2, NOPCHAP1, DDX19A, HSPE1-MOB4, STARD7, RNF14, MRPL55, ACIN1, MRPS10, COX17, CBX1, H2BC6, MFN2, SMUG1, PSMB1, STX4, GMNN, PSD4, GTF3C5, TSEN2,
ING3, H2AC13, C4A, PTCD3, ZNF468, ZNF284, C6orf15, LYZL4, CHMP7, OST4, PPP2R1A, TMED8, OR6C6, NOC2L, NOM1, RPL29, LARP4, ATP5F1E, CCDC74B, DOHH, PDS5A, HOXD13, SYT1, COASY, MRGPRX1,
MRPL18, NPB, DNM1, C9orf78, OGFR, IFITM2, LIN54, ATP6V1H, MRPL12, NUCLEOLIN, SRRM2, NFE2L2, TIPIN, GTF3C2, ORC1, SEC16A, UBA6, RRP9, PCM1, DET1, MYL6B, SMN2, MRPL2, ATP5F1D, UBA5,
H3C13, RPS19BP1, DHODH, XPOT, SYNPO2L, GSDMA, CHTOP, RCOR2, OPA1, OR1J1, CENPF, GAS2L2, TGIF2-RAB5IF, HAMP, H2AC8, GAB2, IFT70A, WSCD2, RARS1, ARFRP1, CCT6A, NDUFS5, ITGA3, AMER2, MRPL14,
KLHL11, RPTOR, ORC4, RPF1, HMGN2, CEP135, SRCAP, STON1-GTF2A1L, ETFB

Screen: Cell-essential genes in KP-2
To identify gene hits at an FDR < 0.05, ORCS estimated FDRs for the CERES Avana dataset using customized gold-standard positive and negative sets of genes. The custom positive set included genes essential in at least 90% of cell lines in both the CERES Avana dataset (PMID:29083409) and the 10 lines included in Bertomeu et al. (PMID:29038160). The custom negative set included genes essential in zero cell lines from one of the two datasets and in <=10% of the other dataset.
Cells: KP-2 (Pancreatic Cancer Cell Line)
Setup: Timecourse, 21 Days
Phenotype: cell proliferation
